MTERF4
Homo sapiens, CM4AI KOLF21J CRISPRi Gene Perturbation Atlas, Harmonizome

Up-regulated genes (234):
FAM90A26, PNLIPRP2, GZMM, MEIG1, PTGDR2, GK5, MTF1, LAIR1, C3orf22, B3GNT6, SCRT2, PRSS50, SRMS, CPA2, C7orf57, NMUR2, GNGT2, RGS4, NTSR2, POTEC, H2AC1, APOBEC3A, PRSS21, RAD51AP2, FES,
PENK, VWA7, BTG3, TRPM2, WNT16, TCL1A, PIK3C2G, GPRASP3, VPS8, TCF21, PLGLB2, ASIC4, KCNF1, RNF175, PIH1D2, ENTPD2, LPA, PLK5, TSGA13, PDE6A, FAM9B, NSUN2, SERINC4, LRTM3, CCDC9B,
FRMPD1, KRT15, IFRD2, CKM, HERC2, MISP, CFHR3, SLC16A12, LST1, GJB4, FATE1, TCOF1, CLTB, SPEN, FPR1, PHYHIPL, FIMP1, MOG, FABP12, UNC13C, RNF222, SFRP5, VLDLR, GSTO2, GRAPL,
ADH7, VIP, RIIAD1, CHRFAM7A, GGTA1, TMEM86A, CHRDL2, DUSP9, CLN8, GNAT3, ANO3, RIPPLY2, CFHR4, AADACL4, UPB1, LCT, AZGP1, ZNF593OS, PRSS36, LRRC53, RAB17, MGAT4B, NLRP6, BTG4, F2,
ZFP14, TECTA, CFAP157, LMO4, GGT5, CCL5, HSD11B1, RNF19B, OTOP2, CD6, GPR26, CALR3, WHR1, CLRN2, CEP68, LBHD1, CHIA, DNAI7, OTUD7B, OAZ3, ABCB1, TDRD6, SPMIP10, SAFB, PDE6C,
RHEBL1, SERPIND1, KCNK3, BTNL3, PLVAP, H3-5, LGR5, RGS13, ELANE, GREP1, PEX7, USH1G, RAD21, ATP8B3, OTX1, FMO5, WFDC6, SLC36A2, REG4, NUBP2, SLC16A6, NFILZ, PDCD1LG2, CUL3, GLT1D1,
PAX7, CCDC12, PNPLA3, TM4SF20, DNAJC11, VEGFD, KAT2A, TMEM154, B3GAT1, NIP7, MR1, SPRR1B, BRDT, HLA-G, CARD9, NPIPA5, BCL7C, HOXB13, SERPINA10, FBXL8, FAIM2, CYP2E1, MFNG, AP1S2, BEST3,
PROC, KLHL33, EXTL1, PGA5, DDX4, FGF20, TPRX1, GAS2L2, SEC14L3, HSFX3, ITGB3, GALP, SAMD15, SIGLECL1, CCDC42, PCDHB11, KLHL34, RTL9, SPAG6, SBK3, ZNF512, WDR93, MAPK3, WNT9B, ARL5C,
FMOD, WDR73, IZUMO4, CAPS, OGN, SLC6A12, PCDHGA9, TEX13B, WASF2, LBP, CD22, CA5A, CSAG3, HFM1, LY96, SMIM22, PGAM4, LOC107986837, CFAP210, FRAS1, C22orf31, PCDHB6, IL21R, LRRC24, SLC6A2,
BPIFB4, CHAD, OR14A2, SLBP, MAPK8IP2, KIF4B, SPATA31A1, ZC3H12D, DUSP8
